Digoxin-11 mg/kg in Corn Oil-Rat-Heart-5d
Rattus norvegicus, Enrichr library DrugMatrix

Set type: genes differentially expressed in rat or human cells and tissues after a compound
Resource: https://ntp.niehs.nih.gov/drugmatrix/

Up-regulated or higher (265):
Abhd8, Abra, Acaa2, Acad8, Acadl, Acot13, Acox1, Acss2, Adamts1, Adamtsl4, Alpk3, Amfr, Ankmy2, Apoe, Araf, ARD1, Arid2, Arl2bp, Asic3, Asxl1, Atf3, Atp5mc2, Atp5pb, Atp5po, Baat,
Bag3, Banf1, Bmpr2, Bri3, Btbd1, Btg2, C17h6orf62-ps1, C1qbp, C20h6orf136, Calm2, Capn15, Cbx6, Ccn3, Cd63, Cebpd, Cep85, Chst10, Cidea, Clns1a, Cmbl, Cops4, Coq3, Coq7, Cox10, Cox5a,
Cox6a2, Cpt1b, Cr1l, Crat, Cspg4, Cyp4b1, Dapk1, Ddc, Ddi2, Ddit4l, Ddx24, Ddx6, Decr1, Depp1, Dgat2, Dhrs11, Dkk3, Dlc1, Dnajc15, Dram2, Dsp, Efnb3, Eln, Enc1, Etfb,
Faap24, Fabp4, Fam107a, Fcgrt, Fhl2, Flna, Fos, Fth1, Fzd5, Gapvd1, Gbe1, Ghdc, Glod5, Glul, Gpc1, Gpcpd1, Gpihbp1, Gpx3, Gstp1, Hadhb, Hdac5, Herpud1, Hhatl, Hip1, Hltf,
Hrg, Hspa5, Hspb6, Ibsp, Idh3g, Ier2, Ifngr1, Ifrd1, Inha, Inhbe, Irf2bpl, Itga8, Ivns1abp, Jade1, Jam2, Jtb, Jun, Kank1, Kcnt1, Kdelr1, Kgd4, Klf4, Klf6, Klf9, Kmt2b,
Lage3, Ldb3, Lmod2, LOC100125365, Lrg1, Ltap1, Luc7l2, Mag, Man1c1, Mat2b, Mavs, Med1, Med25, Mgat3, Mims1, Mrpl15, Msl2, Mtarc2, Mtus1, Myh11, Mylk3, Mypn, Napa, Ndufa3, Ndufb11,
Ndufb8, Nedd4, Nek7, Nlgn2, Nme2, Nnt, Nomo1, Nrbp2, Osgin1, Pccb, Pck1, Pcmtd2, Pdk4, Pdlim3, Per1, Perp, Pgap6, Phlda1, Pklr, Plekhf1, Plin3, Plxnb1, Pnpla2, Poglut3, Popdc2,
Ppp1cc, Prdx2, Prodh1, Psma6, Psmb7, Psmc1, Psmc2, Psmc5, Psmd12, Psme1, Ptp4a3, Pts, Pttg1ip, Pyroxd2, Rab11fip5, Rai14, Rec114, Retsat, RGD1561181, RGD1564906, Rgs2, Rnase4, Rpl10, Rpl12, Rps10,
Rps15, Rps17, Rps19, Rps20, Rps3a, Rrad, Rrp7a, Rtl8a, S100a1, S100a4, Sar1b, Sars1, Sccpdh, Scn4a, Scn7a, Sec31a, Selenbp1, Sert1, Sesn1, Sik1, Slc4a1ap, Sln, Smad5, Sms, Smtn,
Snx33, Son, Sorbs1, Sparc, Sptbn1, Srrm2, Stat3, Stmp1, Sult1a1, Swi5, Tacr1, Tcea3, Tceal9, Tcf4, Tcp11l2, Tfg, Timp4, Tln1, Tmem38a, Tnnt2, Tns1, Tob2, Tpd52l1, Tpm2, Tpt1,
Trim63, Tspan3, Txnip, Ube2b, Ube2d2b, Ucp1, Ucp2, Ufsp2, Uqcrc2, Urod, Usp2, Vamp4, Xirp1, Zfp219, Zfp36

Down-regulated or lower (335):
Marcksl1 Septin2 Fitm2 Acadvl Rnpep Igfbp5 Alas2 Rhot1 Anxa5 Mrpl18 Arf4 Ckm Ece1 Loxl1 RT1-DMb Mlip Prkar1a Hmgn1 Mrpl17 Pcbp1 Mrps30 Pdp1 Uso1 Col5a3 Tnfrsf12a
Csde1 Mtx2 Hspe1 Mrps14 Acta2 Hspb8 Adora3 Eef1g Snrpb Psma4 Akt1 Mrpl16 Klhl41 Egln3 Nrep Park7 Ppfibp1 Ubqln1 Prdx1 Lgals1 LOC120102456 Hnrnpk Bzw2 Tcp1 Vim
Cav1 Use1 Cavin3 Ccl2 Tfam Csrp3 Myh9 Snw1 Sdhd Pmpca Mrps25 Itgb1 Acadm S100a9 Pnp Pabir1 Acsl1 Dcn Tbca Got2 Cryab Obscn LOC690109 Slc30a9 Pacsin2
Npm1 Selenof Nudt4 Rangrf Dync1li2 Atp5mc1 Tmem65 Rxrg Pecr Hddc3 Ptgfrn Psma1 Tagln2 Timm17a Slc12a7 Nid2 Ptpn11 Ppa1 Lamp1 Id3 Lum Tmem14c Acta1 Dus1l Bgn
Psma5 Pcolce Acads Plk2 Psme2 Sorbs2 Sparcl1 Alas1 Kcnk3 Rpl6 Hsbp1 Hadh Txn1 Hacd1 Junb Ccn2 Klc1 Stmn1 Arl8b Mrpl3 Sh3bgr Mrps27 Ciao2a Bckdhb Fam111a
Atp5mc3 Pmm2 S100a16 Atp5f1c Cltc Snrnp27 Ywhah Ccng1 Suclg1 Hspb7 Pcsk6 Ndufa5 Thada Pkp2 Bsg Tpm4 Uqcrh Mcee Atp1b1 Tnni3 Actn2 Rraga Sod2 Ppm1b Apln
Card19 Macrod1 Cd74 Dennd5a Cpd Adam15 Ednra LOC100910973 Plod2 Snx3 Lama4 Slc25a4 Phb2 Rpl23 Cox8b Chpt1 Enpep Chchd3 Slc35f5 Adprhl1 Cdc5l Hip1r Cycs Emc10 Zfp36l1
Ssr2 Ndufa10l1 Chordc1 Gyg1 Tsc22d4 Col6a3 Cd48 Ilk Lgals3bp Bckdk Bpgm Cavin1 Rab11a Kcna2 Nexn Myadm Timm10 Rbbp7 Bmal1 Memo1 Wdr83os Gja1 Rnf7 Prr13 Myo1b
Atp5f1d Phldb1 Gmpr Cd36 C13h1orf115 Pgk1 Htra3 Hibadh Sub1 Golga4 Immt Hmga2 Ndufb2 Clic4 Tpm1 Anapc5 Mrfap1 Sdcbp Ehd4 Ltbp4 Tmcc2 Arhgap18 Atp1b3 Mrpl28 Rsad2
Mrpl41 Hcfc1r1 Ehd1 Ndufs2 RT1-Da Pln Me1 Wsb2 Tnfsf12 Tomm20 Bola3 Lmcd1 Ndufv2 Tubb5 Ptgis Tmem134 Gnb1 Ybx3 Sirt5 Rpl39 Col4a1 Mpc1 Idh3a Rnf10 Pxmp2
Tomm22 Fam162a Spcs3 Hk1 Rps11 Pgam1 Mybpc3 Hmgn3 Dyrk2 Atp5f1a Tfrc Cs Selenop Gask1b Chtopl1 Nptn Ndufb5 Rela P4hb Fads3 Cep19 Ran Cnn3 Prph Canx
Samm50 Pdcd6 Rhoc Penk Serf2 Atp5mf Jup Pxdn Tmem126a Ywhag Selenow Lamb1 Ldhal1 Prpf6 Ppp2cb Rhoa Dusp7 Ttn Anp32e Acat1 Isca1 Rgs5 Serpinh1 Rpsa Sdhb
Dnaja2 Ccdc47 Plekhb2 Atad1 Casq2 Cdc42 Sox18 Wdr1 Zdhhc4 Clu Myl3 Fbxw5 Hnrnpm Cd1d1 Slc16a1 Ctbp1 Sgcb Mgp Col5a1 Uba3 Fkbp1a Clic5 Spop Rnf19a Cox17
Vdac2 Inpp5a Hspa8 Plxnd1 Aifm1 Dync1i2 G0s2 Puf60 Cxcl12 Tgm2
